# LJP006 BT20 24H-KIN001-043-0.37

Organism: Homo sapiens
Source: Enrichr library LINCS L1000 Chem Pert
Set type: genes differentially expressed after treatment with a drug or compound
Resource: https://clue.io/

Up-regulated or higher (53):
- SCD (stearoyl-CoA desaturase)
- CYP1A1 (cytochrome P450 family 1 subfamily A member 1)
- STEAP1 (STEAP family member 1)
- HPCAL1 (hippocalcin like 1)
- IL1RN (interleukin 1 receptor antagonist)
- AK4 (adenylate kinase 4)
- FAH (fumarylacetoacetate hydrolase)
- LAMA3 (laminin subunit alpha 3)
- EVI2A (ecotropic viral integration site 2A)
- G0S2 (G0/G1 switch 2)
- LTF (lactotransferrin)
- PAEP (progestagen associated endometrial protein)
- LAMB3 (laminin subunit beta 3)
- BNIP3 (BCL2 interacting protein 3)
- RAP1GAP (RAP1 GTPase activating protein)
- VSIG4 (V-set and immunoglobulin domain containing 4)
- PCOLCE2 (procollagen C-endopeptidase enhancer 2)
- TMEM158 (transmembrane protein 158)
- ALOX5 (arachidonate 5-lipoxygenase)
- LPXN (leupaxin)
- SELENBP1 (selenium binding protein 1)
- PLAUR (plasminogen activator, urokinase receptor)
- CALR (calreticulin)
- CCL4 (C-C motif chemokine ligand 4)
- SLC7A11 (solute carrier family 7 member 11)
- CD69 (CD69 molecule)
- PIP4K2A (phosphatidylinositol-5-phosphate 4-kinase type 2 alpha)
- DDIT4 (DNA damage inducible transcript 4)
- GSTO1 (glutathione S-transferase omega 1)
- CCL20 (C-C motif chemokine ligand 20)
- ELOVL6 (ELOVL fatty acid elongase 6)
- LIF (LIF interleukin 6 family cytokine)
- IER3 (immediate early response 3)
- RGS1 (regulator of G protein signaling 1)
- AREG (amphiregulin)
- IGF1 (insulin like growth factor 1)
- ASPH (aspartate beta-hydroxylase)
- AKR1C2 (aldo-keto reductase family 1 member C2)
- FOSL1 (FOS like 1, AP-1 transcription factor subunit)
- RPS11 (ribosomal protein S11)
- CXCL8 (C-X-C motif chemokine ligand 8)
- CDCP1 (CUB domain containing protein 1)
- PPIF (peptidylprolyl isomerase F)
- NR3C1 (nuclear receptor subfamily 3 group C member 1)
- PLAT (plasminogen activator, tissue type)
- PHLDA1 (pleckstrin homology like domain family A member 1)
- DHRS2 (dehydrogenase/reductase 2)
- GABRE (gamma-aminobutyric acid type A receptor subunit epsilon)
- LCN2 (lipocalin 2)
- RGS10 (regulator of G protein signaling 10)
- GRB14 (growth factor receptor bound protein 14)
- TRAC (T cell receptor alpha constant)
- TSC22D1 (TSC22 domain family member 1)

Down-regulated or lower (49):
GAS1 PEG10 DUSP1 PLS3 TNS3 IGHM CCN2 PDGFRA TXNIP WEE1 TMT1A CAST SMPDL3A TMSB15A ATP1B1 CRABP1 JCHAIN EFHD1 TSPAN13 PSIP1 EFEMP1 PAFAH1B1 DDAH2 CSRP1 IGFBP7
PAWR GABRP SWAP70 MT1E RTN2 TFPI IGL OPN3 ACTG2 SGCB SFRP1 LY75 CNN3 ATP2A3 SELENOP STMN1 IGF1R TAGLN HMGB2 PDLIM5 TUBA1A KLHDC2 GCH1 TNFSF4
